# Baicalin

Organism: Homo sapiens
Source: Enrichr library LINCS L1000 Chem Pert Consensus Sigs
Set type: genes differentially expressed after treatment with a drug or compound
Resource: https://maayanlab.cloud/sigcom-lincs/#/Download

Up-regulated or higher (248):
NT5E, SMARCB1, SLC2A5, PDLIM3, RGS10, SCGB2A1, TFF1, ANXA1, GALC, GJA1, MAP7, MX1, PRPF4, MAGEA6, SMC2, ADGRG6, BHLHE41, SUV39H1, DDX60, ACO1, HMGA1, FGFR3, IFI16, SHOX2, HPGD,
IL15, GPM6B, ZW10, CPS1, CKAP4, METRN, FABP7, OLFM4, MMP11, PEX11A, PGAM1, SLC39A14, MUC5B, BAALC, TAP2, HOXB7, ARL3, AMIGO2, GRIA2, PHLDA2, NEBL, NANS, KCNN4, IFI35, GPM6A,
TMEM45A, INA, TNS3, RNH1, GOLM1, DDX3Y, PAX6, GALNT7, DRC9, COL7A1, HILPDA, RNASET2, CSRP1, TUFT1, RGCC, TRPM4, BMP4, PALLD, IFIT1, PDE4B, RUNX3, KDM5D, IL2RG, GATM, IFI27,
PTPRK, FXYD3, AOC1, MYLK, CD81, NR4A1, INSM1, ATP6V1D, RRAGD, MATN2, UBE2J1, VAV3, LGALS9, ATF3, PLCL2, TMEM158, TCEAL9, DUSP5, TM9SF3, GLUD1, TMEM38B, APOD, STIMATE, HERC5, STC1,
POLG2, VCAM1, MMP10, LMO4, CXCL11, SCD, CD40, DNAJC12, GPR137B, NDRG2, MBOAT7, IDH2, DEPTOR, AGR2, TFF3, ANXA6, ARHGAP5, HTATIP2, SQOR, IRF8, ZIC1, DCUN1D4, MLF1, SPON2, EHF,
RSAD2, PPP1R3C, SHTN1, RELB, NTRK2, EEF1A2, CRISP3, CXCL8, ANO10, TBC1D1, DGKZ, EVI2A, PCP4, CXCL9, COL15A1, EIF1AY, SGK1, MB, PFKFB3, CYBA, CD83, KRT13, IDO1, MUC16, PTDSS1,
PTCH1, PFKL, ALCAM, HSPA2, CXCL10, S100A7, RNF167, CCL5, COL6A2, AKR7A2, MEIS2, JUNB, SDC2, UCP2, KRT23, LAMP5, SIK1, PRAME, SRGN, PIP, ACKR3, VLDLR, HHEX, INPP4B, RAD54B,
GBP1, SPARCL1, AK4, GBP2, GRB14, QDPR, PODXL, TDP1, INTS8, ATP1B3, PKM, CFH, ACSL5, TSPAN13, LY75, PRKACB, MMP12, TDO2, DIPK1A, MMP9, TPD52L1, MICB, AKT3, OPTN, DAXX,
MAP3K5, NXT2, CCNB2, FTH1, PLOD2, RHOB, IFI6, HLTF, COL1A2, HSDL2, PITX1, HMGCS2, PDE8B, CAMK2N1, GGCT, RASIP1, EFCAB11, LAPTM4B, COL18A1, S100P, PDE10A, SERPINE2, PDCD4, GRAMD2B, KYNU,
MAGEA3, RCAN1, MARCKSL1, DST, TMEM106B, TCN1, PSMB9, SERPINI1, SH3BGRL, MLPH, RIPK2, SST, CSRP2, EGLN3, GDI2, EFHD1, FLT3, ACTC1, HPRT1, ACTG2, SLC5A6, COL6A1, CRIP2

Down-regulated or lower (246):
ABCA8, ABCC1, ABHD6, ACSL1, ADGRA3, ADGRE1, ADGRG2, ADGRL2, ADH1B, ADH5, ADIPOQ, AGAP1, AGTR1, AHCYL2, AHR, AKR1C1, AKR1C2, AKR1C3, ALB, ALDH1A3, ALDH3A2, ALOX15B, AOC3, ASGR2, ASS1,
ATF4, ATP5PD, ATP9A, ATXN7, B4GALT5, BCAM, BEX1, BPIFA1, C1RL, C7, CACNA2D2, CALCA, CASP3, CAVIN2, CCNB1, CCND2, CD36, CD55, CDH6, CEMIP, CES1, CFI, CHL1, CKS2, CLIC5,
COG7, COL2A1, COLEC12, COX7A1, CPB1, CPVL, CR1, CR2, CREBBP, CTSG, CX3CR1, CXCL14, DAPK1, DBN1, DCLK1, DHCR24, DLX2, DMXL2, DNAJA3, DNAJB14, DNM1L, ELANE, ELL2, EMP2, ENC1,
ENOPH1, EPAS1, ERBB2, ERGIC3, EXOC7, F13A1, FAF2, FAXDC2, FBXW12, FGF13, FGG, FLRT3, FN1, FOXG1, FPR1, FZD4, GAB2, GASK1B, GIMAP6, GLS, GPC3, GSTP1, GTPBP8, HAT1, HBD,
HDC, HEATR1, HIP1, HIPK3, HP, HS3ST2, IFI30, IFRD1, IL33, IMPA2, IRS2, ITGAE, ITM2A, ITPR3, JAG1, JCAD, JMJD6, KAZN, KCNE4, KCTD12, KDM6A, KIF1A, KLF10, KLK5, LDB2,
LMO3, LPIN1, LRRC40, LSM5, MAFB, MAP3K8, MEOX2, MET, METTL9, MSANTD2, MXRA7, MYH10, NAIP, NAMPT, NDN, NFATC3, NKX2-1, NOTCH2NLA, NPIPA1, NPIPB3, NPTX1, NPY1R, NRIP1, NRN1, NUDT9,
NUP85, NVL, NXN, OBSL1, OSBPL10, OSBPL9, OSMR, PCNA, PDGFD, PELI1, PER1, PGC, PIEZO2, PIK3C2B, PKD2, PKN2, PLEKHM1, POLR3E, PPBP, PPL, PPP4R3A, PRDX2, PTGIS, PTPN13, PXDN,
RAB11FIP2, RABEP2, RARRES2, RBM26, RBP4, RCBTB2, RGL1, RHBDF1, RIPOR2, RPL10, RSRP1, RUFY2, RUFY3, S100A8, S100A9, SCAF4, SCARB2, SCGB1A1, SCNN1B, SELENOP, SERPINA1, SFTPA2, SFTPB, SFTPC, SFTPD,
SHC1, SIRT3, SLC34A2, SLC35D1, SLC38A2, SLC6A14, SLIT2, SLPI, SMARCD3, SMC1A, SMYD2, SOS1, SOX11, SPRR1B, SRSF11, SRSF5, STAB1, SULT1A1, SULT1A2, TARP, TGFBR2, TIMP1, TIMP3, TLR4, TM4SF1,
TMEM100, TMEM131L, TMT1A, TNS1, TPSAB1, TSPAN8, TUBB6, TXNIP, UBB, VCAN, WASL, WDR19, WSB1, YTHDF2, ZC3HAV1, ZNF117, ZNF211, ZNF43, ZNF512B, ZNF83, ZSCAN18
